AE-87-GP03_1uM
Homo sapiens, Harmonizome dataset NIBR DRUG-seq U2OS MoA Box Gene Expression Profiles

Dose=1uM, 4-(benzyloxymethyl)-2-(2-chlorophenyl)-5-(pyrazin-2-ylmethyl)-1H-pyrazolo[4,3-c]pyridine-3,6(2H,5H)-dione, NADPH Oxidase Inhibitors targeting NOX1, NOX4 (Novartis, 49836406)

Link: https://pubchem.ncbi.nlm.nih.gov/compound/49836406
Set type: drug perturbation
Association: gene-drug perturbation associations by differential expression of gene following drug perturbation
Measurement: gene expression by RNA-seq

Increased expression (1):
- VAPA (VAMP associated protein A)

Decreased expression (2):
- RAB5IF (RAB5 interacting factor)
- EIF1B (eukaryotic translation initiation factor 1B)
